# isoniazid-2246

Organism: Homo sapiens
Source: Harmonizome dataset CMAP Signatures of Differentially Expressed Genes for Small Molecules
Set type: small molecule perturbation
Association: gene-small molecule associations by differential expression of gene following small molecule perturbation
Measurement: gene expression by microarray

Increased expression (98):
- CLCN1 (chloride voltage-gated channel 1)
- SIGLEC8 (sialic acid binding Ig like lectin 8)
- LILRB5 (leukocyte immunoglobulin like receptor B5)
- RB1 (RB transcriptional corepressor 1)
- PSG3 (pregnancy specific beta-1-glycoprotein 3)
- HIPK2 (homeodomain interacting protein kinase 2)
- CSDC2 (cold shock domain containing C2)
- ADGRG1 (adhesion G protein-coupled receptor G1)
- GRM1 (glutamate metabotropic receptor 1)
- CEACAM3 (CEA cell adhesion molecule 3)
- CCL19 (C-C motif chemokine ligand 19)
- JCAD (junctional cadherin 5 associated)
- NAALAD2 (N-acetylated alpha-linked acidic dipeptidase 2)
- SNHG14 (small nucleolar RNA host gene 14)
- CDC42BPA (CDC42 binding protein kinase alpha)
- GNAT2 (G protein subunit alpha transducin 2)
- SIRT5 (sirtuin 5)
- BCAN (brevican)
- IDUA (alpha-L-iduronidase)
- DNAH9 (dynein axonemal heavy chain 9)
- AMPH (amphiphysin)
- SEZ6L (seizure related 6 homolog like)
- H2BC15 (H2B clustered histone 15)
- OR2F2 (olfactory receptor family 2 subfamily F member 2)
- CAMK1G (calcium/calmodulin dependent protein kinase IG)
- PON1 (paraoxonase 1)
- MSX2 (msh homeobox 2)
- COQ8B (coenzyme Q8B)
- GNG3 (G protein subunit gamma 3)
- BMP6 (bone morphogenetic protein 6)
- AFF1 (ALF transcription elongation factor 1)
- AMPD3 (adenosine monophosphate deaminase 3)
- TRD (T cell receptor delta locus)
- PDCD6 (programmed cell death 6)
- SLCO2B1 (solute carrier organic anion transporter family member 2B1)
- CREB3L1 (cAMP responsive element binding protein 3 like 1)
- HNF1B (HNF1 homeobox B)
- ATF7IP (activating transcription factor 7 interacting protein)
- TTC22 (tetratricopeptide repeat domain 22)
- USP46 (ubiquitin specific peptidase 46)
- CRHR1 (corticotropin releasing hormone receptor 1)
- DDR1-DT (DDR1 divergent transcript)
- PDGFD (platelet derived growth factor D)
- RSPH14 (radial spoke head 14 homolog)
- FRMPD1 (FERM and PDZ domain containing 1)
- AQP1 (aquaporin 1 (Colton blood group))
- ZSWIM1 (zinc finger SWIM-type containing 1)
- SDC2 (syndecan 2)
- ARAP1 (ArfGAP with RhoGAP domain, ankyrin repeat and PH domain 1)
- IQCC (IQ motif containing C)
- TMOD2 (tropomodulin 2)
- CXXC4 (CXXC finger protein 4)
- SLC2A3 (solute carrier family 2 member 3)
- CFAP45 (cilia and flagella associated protein 45)
- TRIM38 (tripartite motif containing 38)
- TRMO (tRNA methyltransferase O)
- DGCR8 (DGCR8 microprocessor complex subunit)
- APOL6 (apolipoprotein L6)
- SMARCA1 (SNF2 related chromatin remodeling ATPase 1)
- CTNS (cystinosin, lysosomal cystine transporter)
- SOX15 (SRY-box transcription factor 15)
- TACC1 (transforming acidic coiled-coil containing protein 1)
- USP12 (ubiquitin specific peptidase 12)
- ZNF44 (zinc finger protein 44)
- ADAMTS20 (ADAM metallopeptidase with thrombospondin type 1 motif 20)
- BAIAP3 (BAI1 associated protein 3)
- KAT6A (lysine acetyltransferase 6A)
- TSHR (thyroid stimulating hormone receptor)
- SPRED2 (sprouty related EVH1 domain containing 2)
- CRMP1 (collapsin response mediator protein 1)
- MTSS2 (MTSS I-BAR domain containing 2)
- PDK4 (pyruvate dehydrogenase kinase 4)
- GPM6A (glycoprotein M6A)
- KCNMA1 (potassium calcium-activated channel subfamily M alpha 1)
- HCLS1 (hematopoietic cell-specific Lyn substrate 1)
- TM4SF4 (transmembrane 4 L six family member 4)
- DLK2 (delta like non-canonical Notch ligand 2)
- MAPRE3 (microtubule associated protein RP/EB family member 3)
- SPINK1 (serine peptidase inhibitor Kazal type 1)
- CD52 (CD52 molecule)
- RPS4Y1 (ribosomal protein S4 Y-linked 1)
- DCC (DCC netrin 1 receptor)
- DUSP6 (dual specificity phosphatase 6)
- EXOSC1 (exosome component 1)
- FUT3 (fucosyltransferase 3 (Lewis blood group))
- ACTA1 (actin alpha 1, skeletal muscle)
- INHBE (inhibin subunit beta E)
- SULT4A1 (sulfotransferase family 4A member 1)
- OAZ3 (ornithine decarboxylase antizyme 3)
- CYP2D6 (cytochrome P450 family 2 subfamily D member 6 (gene/pseudogene))
- AHNAK (AHNAK nucleoprotein)
- GNAL (G protein subunit alpha L)
- EML2 (EMAP like 2)
- HBEGF (heparin binding EGF like growth factor)
- MINK1 (misshapen like kinase 1)
- LTB4R (leukotriene B4 receptor)
- COMP (cartilage oligomeric matrix protein)
- CD40 (CD40 molecule)

Decreased expression (97):
A4GALT, ABLIM3, ARHGEF26, ARID3B, ATAT1, AXIN1, BCAS1, BCL11B, CBX8, CDK5RAP2, CDON, CISH, CUZD1, DBR1, DGAT1, DGKZ, DRAP1, DSCAM, EMID1, EMSY, FKBP5, FRS2, GATA4, GCC1, GNG4,
GPX2, GTF2H3, H2BC4, H3C2, HDAC5, HELZ, HLA-J, HP1BP3, HPN, IFI35, IFT54, IKZF5, IL17RA, IL4R, INCENP, ITPKB, KCTD20, KDM7A, KLK5, KRI1, KRT8P12, LAMA3, LHX6, LOC730101, LY6G6C,
LYPD1, LYRM9, MAGI1, MGC12488, MT1H, NFKBIL1, NIPAL2, NOD1, NOL12, NPTX1, P3H1, PADI1, PAIP2B, PCDHGB5, PIGN, PILRB, QSER1, R3HCC1L, RAB3IL1, ROM1, SLC16A10, SLC17A5, SLC22A4, SLC37A1, SLC38A12,
SNX15, SPRYD7, SREBF2, STX1A, SYTL2, TAF4B, TBL1XR1, TDRD1, TIMM50, TRAPPC14, TRMT2B, TXLNG, UBQLN4, USP5, VPS50, WDR62, ZBTB6, ZDHHC14, ZNF134, ZNF250, ZNF322P1, ZNF696
